# CB-48-WM43_0.01uM

Organism: Homo sapiens
Source: Harmonizome dataset NIBR DRUG-seq U2OS MoA Box Gene Expression Profiles
Set type: drug perturbation
Association: gene-drug perturbation associations by differential expression of gene following drug perturbation
Measurement: gene expression by RNA-seq

Dose=0.01uM, Quipazine, 5-HT3 receptor agonist selective against 5-HT1B targeting HTR3B, HTR3C, HTR3D, HTR3E (Novartis, 5011)

Increased expression (8):
LGALS3BP, RACK1, RPS29, RPLP2, FAU, LGALS1, PTCD1, NDUFA11

Decreased expression (17):
U2AF2, RRAS, PISD, GPSM1, PCK2, CTU2, EMG1, SND1, ORMDL1, RPL7L1, PACS2, LRP10, CLU, SS18L2, RING1, FSD1, DHRS2

Link: https://pubchem.ncbi.nlm.nih.gov/compound/5011
